Organism: Homo sapiens
Source: Harmonizome dataset Carcinogenome Chemical Perturbation Carcinogenicity Signatures
Set type: small molecule perturbation
Association: gene-small molecule perturbation associations by differential expression of gene following small molecule perturbation
Measurement: gene expression by L1000 assay

Increased expression (20):
HLA-DMA, MAP7, SYNE2, CCNA1, MLLT11, EPN2, CCL2, INPP4B, PPARG, RRAGA, DNMT3A, ZNF589, NUDT9, CYB561, SNAP25, PLCB3, KIF20A, CD40, NFATC4, CRTAP

Decreased expression (18):
- ADI1 (acireductone dioxygenase 1)
- HMGCS1 (3-hydroxy-3-methylglutaryl-CoA synthase 1)
- VAT1 (vesicle amine transport 1)
- IARS2 (isoleucyl-tRNA synthetase 2, mitochondrial)
- SLC7A5 (solute carrier family 7 member 5)
- OXA1L (OXA1L mitochondrial inner membrane insertase)
- ZW10 (zw10 kinetochore protein)
- TLR4 (toll like receptor 4)
- NGRN (neugrin, neurite outgrowth associated)
- ST6GALNAC2 (ST6 N-acetylgalactosaminide alpha-2,6-sialyltransferase 2)
- TM9SF3 (transmembrane 9 superfamily member 3)
- CSK (C-terminal Src kinase)
- CCNB2 (cyclin B2)
- TXNDC9 (thioredoxin domain containing 9)
- HYOU1 (hypoxia up-regulated 1)
- DNAJA3 (DnaJ heat shock protein family (Hsp40) member A3)
- AKAP8 (A-kinase anchoring protein 8)
- DHRS7 (dehydrogenase/reductase 7)

Set: CRCGN009_HEPG2_24H:L22
chlorphenamine 5.0 um perturbation at 24 h in HEPG2 (Carcinogenome)
